Organism: Rattus norvegicus
Source: Enrichr library DrugMatrix
Set type: genes differentially expressed in rat or human cells and tissues after a compound
Resource: https://ntp.niehs.nih.gov/drugmatrix/

Up-regulated or higher (286):
Acp5 Acta2 Actl6a Adam15 Adgre5 Adra1b Akt2 Amfr Anp32e Ap2m1 Apeh Apoa1 Apoe Arap1 Arf4 Arhgef7 Arl8b Asns Atg101 Atp5f1a Atp5pb Atp6v1c1 Bloc1s2 Bnip3l Brd2
Bri3 C1qa C1qb C1qc C5ar1 Cad Canx Carhsp1 Cbln2 Cc2d1b Ccl6 Ccni Cd36 Cd47 Cd63 Cd74 Cdc42 Cdk1 Cdr2 Chst12 Cic Cks2 Clic2 Clk3 Clk4
Clns1a Clta Coa5 Col10a1 Col1a1 Col9a2 Cops9 Cox19 Csde1 Cstb Ctbp1 Ctla2a Ctse Ctss Cxxc5 Daam1 Dclre1a Ddx27 Deaf1 Degs1 Dhrs11 Dnajc8 Dnajc9 Dnase1l3 Dohh
Dpp7 Dusp2 Echdc2 Erp29 Fancd2 Farsb Fbxw11 Fcna Flna Fzd5 Gadd45a Gata1 Gda Gins1 Golga4 Golga7 Gpc1 Gpnmb Gpx3 Gstp1 Gtf2b H1f0 Hacd2 Hapln1 Hbs1l
Hck Hip1r Hmbs Hmgb1 Hmox1 Hp Hspa8 Ibsp Idh3g Ikzf5 Isca2 Itgb2 Kansl2 Kat2b Kcnn4 Khk Klf7 Pnp Kmt5c Lage3 Lamp1 Lamtor1 Larp7 Lbr Lcp1
Ldha Lgals1 Lgals3bp Lig1 LOC100912041 Lrg1 Luc7l2 Lypla2 Maf Marchf6 Marf1 Mcm4 Mdc1 Med10 Mgat3 Minpp1 Mkrn1 Morc3 Mpnd Mrpl16 Mrpl17 Mrps9 Msrb1 Mtarc2 Mybl2
Myo1g Myo9b Nap1l4 Nkg7 Nme1 Nup93 P2rx2 Pan3 Papss1 Pcna Pcolce Per1 Pgam1 Pigu Plod2 Pmvk Pole4 Pop7 Ppp1cc Ppp1r9b Ppp3ca Prc1 Prdx1 Prpsap2 Prr13
Psenen Psma1 Psma2 Psma6 Psmb4 Psmb7 Psmc5 Psmd11 Psmd3 Psmd4 Psmd9 Psme1 Ptpn7 Pts Pttg1ip Pyroxd2 Rab11a Rab11b Ralb Ran Rapsn Rbm3 Rela RGD1563521 RGD1564906
Rheb Rhog Rmnd5a Rnf10 Rnf114 Rnf130 Rnf19a Rnf5 Rpl32 Rpl35a Rpl6 Rps20 Rps5 Rps7-ps20 Rps8 Rraga RT1-Da S100a9 Sart3 Scamp2 Scoc Selenbp1 Selenop Septin1 Serp1
Sert1 Sft2d1 Skap2 Slc3a2 Slc40a1 Slc66a2 Slc7a9 Slk Smad5 Smap2 Snx2 Snx3 Son Sparc Spc25 Spp1 Srsf11 Srsf5 Ssb Sub1 Syk Tacc3 Timm13 Tjap1 Tmem14c
Tmem176a Tmem256 Tor1aip1 Tpm2 Tpp1 Trappc2 Triobp Trir Trpc4ap Trrap Ttc1 Tubb4b Tubb5 Txnip Tyrobp Ubald1 Ube2z Ucp2 Uhrf2 Unc119 Uqcrc2 Uqcrh Usp38 Utp3 Vdac2
Vim Vps29 Vps36 Vps9d1 Wbp2 Ybx3 Ypel3 Zfand6 Zfp36l2 Zfp384 Zfp638

Down-regulated or lower (314):
Rabl6, Ptpn6, Rnaset2, Abcf1, Sf3b2, Irf9, Myh9, Gripap1, Gclm, Gpsm3, Hmga2, Rps15, Eef2, Mrfap1, Fbh1, RGD1561181, Tln1, Akr1a1, Pycr2, Vps51, Lsm14a, Fbxl5, Puf60, C1qbp, Nop53,
Nedd4, Anxa1, Srgn, Ehd1, Cisd1, Tcp1, Abcb10, Atp6ap2, Alox5ap, Igfbp5, Cd37, Pkib, Uba2, Churc1, Ppp2r1b, Orm1, Alas2, Cdipt, Limd2, Trnt1, Cdip1, Psme4, C1h11orf58, Nlgn2, Derl1,
Wipf1, Isca1, Serpina3m, Pgk1, Acyp1, Dhrs1, Dazap1, Lrba, Cyb561a3, Trappc13, Fam111a, Jkamp, Bst1, Slc4a1, Septin5, Ckap5, Msl2, Jagn1, Hal, Maf1, Pglyrp1, Ppp4r1, Msl1, Ube2j2, Ptp4a3,
Rpsa, LOC366772, Dennd5a, Fbxw5, Hnrnpk, Il16, Phb2, Emb, Itpa, Psmb3, Spc24, Adprs, Pecr, Cox5a, Gypc, Sfpq, Nsa2, Msl3, Psmc2, Mta2, Pum2, Npm1, Osbpl9, Cycs, Mob1a,
Hopx, Lsm8, Arhgap21, Nsun2, Fam120a, Bpgm, Txn1, Arrb2, Hnrnpm, Anapc15, Cdv3l1, Hk1, Hspe1, Gdi2, Ndufaf8, Gusb, Tpcn1, Smim14, Fem1b, Dmac1, Ubl4a, Sdhd, Hipk1, Hdac1, Stmp1,
Incenp, Rad23b, Nfe2, Rps6, Lsp1, Rpl10a, Rps17, Arhgap45, Sf3a1, Ndufb11, Sptbn1, Mgst1, Rnps1, Psmc4, Mat2b, Micos10, Ypel4, Cd48, Gsta2, Tbpl1, Nedd4l, Rps3a, Urod, Lcn2, Fbl,
Dek, Tmem50a, Zfx, Stmn1, Vdac3, Gabarap, Cpeb4, Snrnp27, Eif2s2, Srm, Use1, Fam174a, Mrps5, Gnb1, Ap1s2, Mif, Hnrnpa1, Trak2, LOC685548, Atp6v1h, Slpi, Eif2s1, Rbm8a, Tmem223, Guk1,
Tmed9, Ints13, S100a4, Zfp219, Auh, P4hb, Dus1l, C17h6orf62-ps1, Pmpca, Rpl39, Nxt1, Ilk, Fermt3, Ddx6, Mrpl21, Plcl2, Phf2, Tnip1, Rnpep, Cmpk1, Bzw1, Rack1, Rpl12, Kel, Arhgap11a,
Hprt1, Nptxr, Sdhb, Cnp, Pdia3, Kcna2, Nudt16l1, Mthfd2, Tuba1b, H2ax, Plac8, Cdkn2c, Sike1, Mki67, Furin, Rbm10, Atp5mc3, Lyl1, Top1, Prdx2, Unc93b1, Rexo2, Rps11, Polr2c, Polr2g,
Gtpbp2, Ubqln4, Ppa1, Map4k3, Arhgdib, Ghdc, Mbd3, Ldhal1, Ip6k1, Ca2, Sod2, Pklr, Tmed7, Serf2, Lyz2, Cma1, Eif4a1, Eef1e1, Tmed2, Brox, Adrb2, Fech, Creg1, Rsad2, Tprg1l,
Fth1, Tmcc2, Rpia, Tfrc, Ccna2, Synj1, Mmp14, Copb2, ARD1, Snrpel1, Spcs3, Dot1l, Ndufa3, Ubr7, Pik3cd, Ndufb8, Prelid1, Tagln2, Csrp1, Rpl10, Cuta, Arl6ip5, Dalrd3, Rps19, Inhbe,
Sdcbp, Dnmt1, Arl5c, Ostf1, Slc6a18, Cox7b, Cxcl12, Bnip2, Raly, Rpl29, Smco4, Etf1, Tcp11l2, Rrm1, Sumo3, Prg2, Med15, Trim28, Npc2, Rbbp7, Prph, Gmfg, Dstn, Sars1, Irak1,
Cdca8, Usp14, Cfl1, Cmtm7, Rpl23, Tpt1, Trappc2l, Ddx39a, Eif4g2, Mrpl18, Mrps23, Lig4, Xpo7, Atp5mc1

Gene list: Altretamine-40 mg/kg in Corn Oil-Rat-Bone marrow-3d
